Gene set: Suz12 Bound Genes PMID16630818
Species: Homo sapiens
Database: Enrichr library HDSigDB Human 2021
Study: PMID:16630818
Set type: gene signatures collected for Huntington's disease research
Resource: https://www.hdinhd.org/

Genes (1759):
ABAT, ABCA1, ABCA3, ABCA5, ABCB9, ABCC8, ABCG4, ABHD17C, ABHD6, ABTB2, ACADL, ACAN, ACKR3, ACP7, ACSL1, ACSS1, ACTC1, ACTR5, ADAM11, ADAM23, ADAM33, ADAMTS15, ADAMTS17, ADAMTS20, ADAMTS5,
ADAMTS9, ADAMTSL3, ADAP2, ADARB2, ADCY1, ADCY4, ADCY8, ADCYAP1, ADGRA2, ADGRB3, ADGRL3, ADM, ADORA1, ADRA1A, ADRA1D, ADRB3, AFAP1L1, AGAP2, AGRN, AHSP, AIFM3, AJAP1, AJUBA, ALDH1A2, ALDH1A3,
ALDH1L1, ALDH3A1, ALDOA, ALK, ALKAL1, ALOX15, ALOX5, ALOXE3, ALPG, ALPI, ALPP, ALX3, ALX4, AMER2, AMIGO2, AMN, ANK1, ANKFY1, ANKLE1, ANKRD27, ANKRD34B, ANKRD42, ANKS1B, ANXA2R, APBB1IP,
APCDD1, APH1B, APLP1, APOBR, APPL2, AQP5, ARHGAP20, ARHGAP36, ARHGAP6, ARHGAP9, ARHGEF19, ARHGEF26, ARHGEF7, ARIH1, ARL5C, ARL6IP1, ARMH4, ARPP21, ASB2, ASCL1, ASCL4, ASIC2, ASTN1, ASTN2, ASXL3,
ATF3, ATOH1, ATOH7, ATOH8, ATP10A, ATP2A3, ATP6V1C2, ATP8A2, AVP, AVPR1A, AXIN1, AZIN2, B3GAT2, B3GNT5, B4GALNT1, B4GALNT2, B4GALT1, B4GALT5, BACH2, BAIAP2, BAIAP3, BARHL1, BARHL2, BARX1, BARX2,
BCAN, BCL2, BCL2L10, BCL2L11, BCL6, BDNF, BEAN1, BEGAIN, BFSP1, BHLHE22, BHLHE23, BHLHE40, BHLHE41, BIK, BIN1, BLVRA, BMI1, BMP2, BMP3, BMP4, BMP7, BMP8A, BMP8B, BMPER, BMPR1B,
BNC1, BRINP2, BRINP3, BSX, BTBD3, BTC, BTG2, BTG4, BTN1A1, BUB1B-PAK6, C1QL1, C1QL2, C1QL4, C1QTNF1, C1QTNF5, C2CD4A, CA10, CA12, CA3, CABLES1, CABP7, CACNA1A, CACNA1C, CACNA1D, CACNA1E,
CACNA1G, CACNA2D3, CACNG4, CACNG6, CADM1, CALCA, CALCR, CALY, CAMK2B, CAMK2N1, CAMK2N2, CAMTA2, CARD10, CARMIL2, CAST, CASZ1, CBLN1, CBLN2, CBLN4, CBR3, CBX4, CBX7, CBX8, CCBE1, CCDC122,
CCDC137, CCDC170, CCDC177, CCDC178, CCDC183, CCDC184, CCDC85A, CCDC88C, CCDC92, CCKBR, CCL18, CCL3, CCL3L1, CCL3L3, CCNA1, CCND3, CCNE1, CCNO, CCR10, CD1D, CD300A, CD34, CD38, CD44, CD70,
CD8A, CD99, CDC42EP1, CDC50B, CDH11, CDH13, CDH23, CDH7, CDH8, CDK5R2, CDKN1A, CDKN2A, CDKN2B, CDKN2C, CDR2L, CDT1, CDX2, CDX4, CEBPA, CELF3, CELF6, CELSR1, CEMIP, CFAP184, CFAP65,
CFD, CFTR, CGB1, CGB2, CGB3, CGB5, CGB7, CGB8, CH25H, CHAD, CHAT, CHD5, CHL1, CHN2, CHODL, CHP2, CHRD, CHRDL2, CHRM2, CHRM3, CHRNA3, CHST10, CHST15, CHST2, CHST8,
CHSY3, CIDEA, CISH, CITED1, CIZ1, CLDN23, CLDN5, CLDN6, CLDN9, CLEC14A, CLEC4G, CLIC4, CLIC5, CLIP1, CLIP4, CLSTN2, CLVS2, CMTM8, CNIH3, CNPY1, CNRIP1, CNTFR, CNTN4, CNTNAP1, CNTNAP2,
COCH, COL12A1, COL13A1, COL14A1, COL15A1, COL19A1, COL24A1, COL25A1, COL27A1, COL2A1, COL4A5, COL4A6, COL9A2, COLEC12, COLGALT2, COMMD3-BMI1, COMP, CORO6, COXFA4L2, CPEB1, CPEB2, CPM, CPNE7, CRABP1, CRACDL,
CREBL2, CREG2, CRHBP, CRHR1, CRIP1, CRLF1, CRMP1, CRTC1, CRTC3, CRYBA2, CRYBG1, CRYL1, CSMD1, CSMD3, CSNK1D, CTIF, CTNNA1, CTNND2, CTSA, CUX2, CWH43, CXCL12, CXCL14, CXCL16, CXCR4,
CYGB, CYP1B1, CYP24A1, CYP26A1, CYP26B1, CYP26C1, CYP27B1, CYP2J2, CYP4X1, CYP7B1, DAB1, DACH1, DACH2, DACT1, DACT2, DACT3, DBNDD2, DBP, DBX1, DBX2, DCAF11, DCC, DCHS2, DCLK1, DCLK2,
DDX39A, DENND2D, DGAT2, DGKE, DGKG, DGKI, DHH, DIO3, DIO3OS, DIPK2A, DKK1, DKK2, DLEC1, DLK1, DLK2, DLL1, DLL3, DLL4, DLX1, DLX2, DLX3, DLX4, DLX5, DLX6, DLX6-AS1,
DMRT1, DMRT2, DMRT3, DMRTA2, DNAH14, DNAI3, DNAJC22, DNASE1L2, DNER, DNM1, DOK6, DPF3, DPP10, DRAM1, DRD4, DRGX, DSC3, DSCAML1, DUOX1, DUOX2, DUOXA1, DUOXA2, DUSP15, DUSP4, DUSP6,
DUSP9, EBF1, EBF2, EBF3, EBF4, ECE2, ECPAS, EDN3, EEF1A2, EFNA1, EFNA3, EFNB1, EGFLAM, EGFR, EGLN1, EGR2, EGR3, EGR4, EHBP1L1, EIF2AK2, EIF4E3, EIF6, ELAVL2, ELAVL3, ELF1,
ELMOD1, ELOVL2, EMILIN3, EML5, EMX1, EN1, EN2, ENO3, ENTPD3, EOMES, EPAS1, EPB41L1, EPB41L3, EPHA10, EPHA3, EPHA4, EPHA5, EPHB1, EPHB3, EPN3, ERBB4, ERG, ERICH5, ERN1, ESAM,
ESCO1, ESPN, ESR1, ESRRG, ESX1, ETHE1, ETV5, EVA1C, EVX1, EVX2, EXOC3L1, EXOC3L2, EXOC3L4, EYA2, EYA4, EZH2, FADS6, FAM110A, FAM135B, FAM149A, FAM163A, FAM181B, FAM184B, FAM43A, FAM43B,
FAM81A, FBLN5, FBN1, FBN2, FBP1, FBXL14, FBXL16, FBXL19, FBXL21P, FBXL8, FBXO32, FBXO39, FCRLB, FDXR, FERD3L, FEV, FEZ1, FEZF1, FEZF2, FFAR4, FGF13, FGF14, FGF19, FGF3, FGF5,
FGF9, FGFRL1, FIGLA, FLI1, FLRT2, FLT1, FLT3, FMN2, FNDC1, FOSL1, FOSL2, FOXA1, FOXA2, FOXB1, FOXC2, FOXD1, FOXD2, FOXD3, FOXE1, FOXF1, FOXG1, FOXI2, FOXJ1, FOXL1, FOXL2,
FOXP2, FOXP4, FREM3, FRMD3, FRMD4B, FRMPD1, FSTL4, FUT4, FZD1, FZD10, FZD2, FZD7, G0S2, GABBR2, GABRA2, GABRA4, GABRA5, GAD1, GAD2, GADD45B, GADD45G, GADL1, GALNT10, GALNT12, GALNT13,
GALNT16, GALNT18, GALNT4, GALR1, GALR2, GAS1, GAS6, GATA2, GATA3, GATA4, GATA5, GATA6, GATM, GBX2, GCH1, GDF6, GDF7, GDNF, GFI1, GGN, GHSR, GIPR, GJB2, GJB6, GJD2,
GLIPR2, GLIS2, GLTPD2, GMPPA, GNA14, GNAI1, GNAS, GP1BB, GP5, GPAT3, GPC5, GPR101, GPR12, GPR137B, GPR139, GPR150, GPR158, GPR26, GPR27, GPR37, GPR4, GPR50, GPR6, GPR83, GPR88,
GPRC5C, GRB10, GREB1L, GREM1, GRIA2, GRID1, GRIK1, GRIK3, GRIN2A, GRIN2B, GRIN2C, GRIN2D, GRIN3A, GRM1, GRM3, GRM7, GRP, GSC, GSC2, GSDME, GSX1, GSX2, GUCY1A1, GUCY2D, GUSB,
GZF1, H1-10, HAND1, HAND2, HAP1, HBA1, HBA2, HCK, HCN4, HCRTR2, HELT, HES2, HES3, HES7, HEXD, HEY1, HHAT, HHEX, HHIP, HIC1, HID1, HLF, HLX, HMGN2, HMX2,
HMX3, HNF1B, HOMER3, HOPX, HOXA-AS3, HOXA1, HOXA10, HOXA11, HOXA13, HOXA2, HOXA3, HOXA4, HOXA5, HOXA6, HOXA7, HOXA9, HOXB1, HOXB13, HOXB2, HOXB3, HOXB4, HOXB5, HOXB6, HOXB7, HOXB8,
HOXB9, HOXC10, HOXC11, HOXC12, HOXC13, HOXC4, HOXC5, HOXC6, HOXC8, HOXC9, HOXD1, HOXD10, HOXD11, HOXD12, HOXD13, HOXD3, HOXD4, HOXD8, HOXD9, HPCAL4, HR, HRH3, HRK, HS3ST1, HS3ST3B1,
HS3ST4, HS3ST6, HS6ST2, HS6ST3, HSF4, HSP90AA1, HSP90AA4P, HSPA1A, HSPA1B, HSPA2, HSPA4L, HTR1B, HTR2C, HTRA1, HTRA4, ICAM1, ICAM4, ICAM5, IER5L, IGDCC3, IGDCC4, IGF2-AS, IGFBP1, IGFBP3, IGFBP5,
IGSF21, IHH, IKZF1, IKZF3, IL10RA, IL12RB2, IL17D, IL17RD, IL1RAPL2, IL7, ILDR2, IMPDH1, ING1, ING3, INHBB, INPP5K, INPPL1, INSM1, INSM2, INSRR, IQSEC3, IRF2, IRF8, IRS4, IRX1,
IRX2, IRX3, IRX4, IRX5, IRX6, ISL1, ISL2, ISLR2, ISM2, ITGA11, ITGA4, ITGA8, ITPKA, ITPKB, ITPR1, JAG1, JAG2, JPH4, JTB, JUN, KALRN, KANK3, KBTBD11, KCNA1, KCNA3,
KCNA4, KCNA5, KCNA6, KCNAB1, KCNC1, KCNC2, KCNC4, KCND3, KCNE1, KCNG1, KCNH1, KCNH3, KCNH5, KCNH6, KCNH7, KCNIP4, KCNJ12, KCNJ18, KCNJ2, KCNJ3, KCNJ4, KCNJ5, KCNJ6, KCNK10, KCNK13,
KCNK2, KCNK3, KCNK4, KCNK9, KCNMA1, KCNN2, KCNQ3, KCNQ5, KCNS2, KCNS3, KCNV1, KCTD1, KCTD12, KCTD15, KCTD16, KDM7A, KHDRBS2, KIAA0319L, KIAA1217, KIF7, KIRREL3, KISS1R, KL, KLC1, KLF14,
KLF4, KLF9, KLHDC1, KLHDC4, KLHL1, KLHL14, KLHL29, KLHL35, KLK10, KY, LACC1, LAMA3, LAMP5, LARGE1, LASP1, LAYN, LBH, LBX2, LCORL, LENG8, LGI3, LGR5, LHB, LHFPL3, LHX1,
LHX2, LHX4, LHX5, LHX6, LHX8, LHX9, LIF, LIG1, LIMCH1, LIMD2, LINC02210-CRHR1, LIPA, LIPG, LMAN1L, LMNTD2, LMO1, LMO2, LMTK3, LMX1A, LMX1B, LONRF3, LOX, LPL, LPO, LRATD1,
LRCH2, LRFN2, LRFN5, LRP1B, LRP2, LRRC38, LRRC3B, LRRC4, LRRC59, LRRC71, LRRK2, LRRN4, LRRTM1, LTBP2, LTBP4, LTK, LUZP2, LY6H, LYPD1, LYSMD2, MAB21L1, MAB21L2, MAF, MAFA, MAFB,
MAGI2, MALL, MAP1LC3A, MAP3K4, MAP6, MAPK12, MAPK4, MAPK8IP2, MAPKAPK3, MAPT, MARCHF9, MATK, MCAM, MCC, MCMBP, MCOLN1, MCOLN2, MCTP1, MDGA1, MDGA2, ME2, MECOM, MEGF11, MEIS1, MEIS2,
MEIS3, MEIS3P1, MEIS3P2, MEOX2, MESP1, MEST, METRNL, MEX3B, MFRP, MFSD2A, MGARP, MGLL, MIMS1, MINAR1, MIR124-1HG, MISP3, MKKS, MKX, MLLT3, MLLT6, MLPH, MLYCD, MMD2, MMEL1, MMP23B,
MMP25, MMP28, MN1, MNX1, MOCOS, MOSMO, MPHOSPH6, MPP2, MRPL57, MSC, MSX1, MT1X, MT2A, MT3, MTA2, MTERF1, MTHFS, MTHFSD, MTSS1, MTUS2, MXRA7, MYBBP1A, MYCBP2, MYF6, MYH11,
MYO5A, MYO5B, MYOD1, MYRIP, NAA20, NAA38, NANP, NAV2, NCAM1, NCAM2, NDRG1, NDRG2, NDUFS7, NEFL, NEFM, NELFA, NELL1, NETO1, NEURL2, NEUROD1, NEUROD2, NEUROG1, NEUROG2, NEUROG3, NFATC1,
NFIA, NFIC, NFIL3, NFIX, NGB, NGEF, NGF, NGFR, NIBAN1, NID2, NIPA1, NKD1, NKPD1, NKX1-1, NKX1-2, NKX2-1, NKX2-2, NKX2-6, NKX2-8, NKX3-2, NKX6-1, NKX6-2, NLK, NLRP1, NOL3,
NOL4, NOS1, NOXO1, NPAS1, NPAS2, NPAS3, NPAS4, NPBWR1, NPHS2, NPNT, NPPC, NPR1, NPR3, NPTX1, NPTXR, NPY, NPY1R, NR2E1, NR2F1, NR2F2, NR4A3, NRG1, NRG2, NRG3, NRGN,
NRIP3, NRL, NRP2, NRXN2, NSG1, NT5C, NT5C1A, NT5E, NTF3, NTN1, NTN4, NTNG2, NTRK1, NTRK2, NTRK3, NTSR1, NUDT16, NXPH1, NXPH2, NXPH4, OAF, OCA2, ODAD2, OGFOD2, OGFOD3,
OLIG1, OLIG2, OLIG3, ONECUT1, ONECUT2, OPRD1, OR2I1, OSBP2, OSR1, OSR2, OTOP2, OTOP3, OTP, OTX2, OVOL1, OVOL2, OXGR1, P2RX2, P2RY2, PABPC1L2B, PADI2, PAK1, PAK5, PAK6, PALM2AKAP2,
PAPLN, PAPOLA, PAPPA, PARM1, PARP10, PARP12, PATZ1, PAX1, PAX3, PAX5, PAX6, PAX7, PAX8, PAX9, PCDH10, PCDH17, PCDH19, PCDH20, PCDH7, PCDH8, PCDHAC1, PCDHB1, PCDHGC3, PCDHGC4, PCGF5,
PCSK1, PCSK1N, PCSK2, PCSK4, PCSK5, PCSK6, PDE10A, PDE1C, PDE3A, PDE3B, PDE4A, PDE4B, PDE4C, PDE4DIP, PDGFB, PDGFRA, PDX1, PENK, PEPD, PGGHG, PGR, PHACTR3, PHC2, PHF21B, PHLDB1,
PHOX2A, PHOX2B, PHYHIPL, PIGZ, PIK3R5, PIP5K1B, PITPNM2, PITX1, PITX2, PKDREJ, PKNOX2, PKP1, PLAGL1, PLAUR, PLCB1, PLCE1, PLCG2, PLD1, PLD5, PLEC, PLEKHA2, PLEKHN1, PLLP, PLPPR1, PLPPR3,
PLPPR4, PLXNA4, PLXNC1, PMP22, PNMA8B, PNMT, POC1B-GALNT4, POLR2A, POLR3E, POLR3K, POM121L2, POMK, POPDC1, POU3F1, POU3F2, POU3F4, POU4F1, POU4F2, POU4F3, PPARA, PPARG, PPM1E, PPP1R13B, PPP1R14C, PPP1R16B,
PPP1R1B, PPP4R1, PPP4R4, PRDM12, PRDM13, PRDM16, PRDM16-DT, PRDM6, PRDM8, PREX1, PRICKLE1, PRIMA1, PRKCA, PRKCB, PRKCH, PRKG1, PRLHR, PRMT8, PROK2, PROM1, PROX1, PRPH, PRPSAP1, PRRX1, PSMA1,
PSMA7, PSMB2, PSMB9, PTCH1, PTF1A, PTGDR, PTGER2, PTGER3, PTGER4, PTGFR, PTGS1, PTH2, PTHLH, PTPN2, PTPN3, PTPRA, PTPRT, PURA, PYCARD, QRFPR, RAB11FIP3, RAB31, RAB40A, RAB40AL, RAB40B,
RAB9B, RABEP1, RAET1E, RAET1G, RAET1L, RALYL, RARA, RASA2, RASD1, RASGEF1A, RASGRF1, RASGRP1, RASGRP2, RASL10A, RASL11A, RASSF1, RASSF5, RAX, RBBP7, RBCK1, RBFOX1, RBM24, RBP4, RBP7, REEP1,
REEP6, RELN, RET, RETREG1, RFPL1, RFPL2, RFPL3, RFPL4A, RFPL4AL1, RFTN1, RFX4, RFX6, RGCC, RGL1, RGMA, RGS10, RGS20, RGS6, RGS9BP, RHBDL3, RHOB, RILPL1, RIMBP2, RIMBP3, RIMBP3B,
RIMBP3C, RIMS4, RIN3, RIPK3, RIPK4, RIPOR1, RIPPLY2, RNF207, RNF220, RNF39, ROBO3, ROPN1, ROPN1B, ROR2, RORA, RORB, RPP25, RPRML, RPS17, RPS6KA6, RRAD, RSPO1, RSPO2, RSPO3, RTL4,
RTN1, RTN4RL1, RUBCNL, RUFY4, RUNDC3B, RUNX1, RUNX2, RUNX3, RXRG, RYR2, RYR3, S1PR1, S1PR5, SACK1D, SALL1, SAMD10, SAMD11, SARAF, SARM1, SATB1, SAYSD1, SCAF1, SCARF2, SCIN, SCN4B,
SCNN1B, SCNN1G, SCRT1, SCRT2, SCTR, SDK2, SDR16C5, SECTM1, SEL1L3, SELENOO, SEMA4F, SEMA6D, SEPTIN5, SEPTIN8, SEPTIN9, SERTM1, SETD7, SEZ6, SEZ6L, SFMBT2, SFPQ, SFRP1, SFRP4, SFTPC, SGPP2,
SGSM2, SH3BP4, SH3GL2, SHC4, SHD, SHF, SHH, SHISA2, SHISA3, SHISA6, SHOX2, SIM1, SIM2, SIRPA, SIX1, SIX2, SIX3, SIX5, SIX6, SKA3, SKOR1, SLC10A4, SLC12A2, SLC12A5, SLC13A5,
SLC16A10, SLC16A11, SLC16A3, SLC16A8, SLC17A7, SLC18A3, SLC22A3, SLC24A3, SLC24A4, SLC25A23, SLC26A4, SLC30A10, SLC30A2, SLC30A3, SLC30A4, SLC32A1, SLC34A2, SLC35D3, SLC35F3, SLC35F4, SLC37A2, SLC46A2, SLC47A1, SLC47A2, SLC4A11,
SLC4A4, SLC5A2, SLC5A5, SLC5A7, SLC60A1, SLC6A1, SLC6A2, SLC6A20, SLC6A3, SLC6A4, SLC6A5, SLC7A10, SLC7A14, SLC8A3, SLC9A2, SLCO2A1, SLCO4A1, SLCO5A1, SLFN11, SLFN13, SLIT2, SLITRK1, SLITRK2, SLITRK3, SLITRK5,
SLX1A, SLX1B, SLX4IP, SMG6, SMOC2, SMTN, SNAP91, SNCAIP, SNRNP25, SNRPE, SNTB1, SNX31, SOBP, SOCS3, SORBS3, SORCS2, SOWAHB, SOX12, SOX14, SOX17, SOX21, SOX3, SOX6, SOX8, SOX9,
SP5, SP8, SPAG6, SPART, SPATA2L, SPATS1, SPEG, SPG7, SPHK1, SPHKAP, SPOCK2, SPOCK3, SPON1, SPON2, SPTB, SPX, SRCIN1, SRD5A2, SRR, SS18L1, SSBP4, SSPN, SSTR1, SSTR2, SSTR4,
SSTR5, ST3GAL1, ST3GAL5, ST6GAL2, ST6GALNAC2, ST8SIA1, ST8SIA2, ST8SIA3, ST8SIA4, ST8SIA5, STAU2, STBD1, STK32B, STMN2, STUM, STX16, STXBP5L, STXBP6, SULF2, SULT1A1, SULT1A2, SULT1A3, SULT1A4, SUSD4, SUSD5,
SV2B, SV2C, SVEP1, SYBU, SYCN, SYNDIG1, SYNE1, SYNGR3, SYNM, SYT10, SYT12, SYT15, SYT15B, SYT3, SYT6, SYTL4, TAC1, TACC1, TACR1, TACSTD2, TADA2B, TAFA2, TAFA4, TAL1, TAOK1,
TAP1, TBC1D1, TBC1D30, TBCD, TBR1, TBX1, TBX15, TBX18, TBX2, TBX20, TBX21, TBX3, TBX4, TBX5, TBXT, TCEA3, TCEAL1, TCF15, TCF21, TCHH, TENT5C, TET2, TFAP2B, TFAP2C, TFAP2D,
TGFA, TGFB2, THAP7, THBD, THSD1, TIGD3, TIMP3, TIPE3, TLE3, TLL1, TLNRD1, TLR2, TLX2, TMEFF2, TMEM108, TMEM121, TMEM130, TMEM132E, TMEM151A, TMEM163, TMEM179, TMEM215, TMEM229B, TMEM255B, TMEM26,
TMEM37, TMEM38B, TMEM51, TMEM59L, TMEM88, TMOD1, TMOD2, TMSB4X, TMT1B, TNFRSF11A, TNFRSF19, TNFRSF8, TNFRSF9, TNFSF9, TNIK, TNK1, TNRC18, TNXA, TNXB, TOMM5, TOP1, TOX2, TP53BP1, TP73, TPM4,
TPPP3, TRADD, TRH, TRHDE, TRIL, TRIM11, TRIM2, TRIM25, TRIM36, TRIM47, TRIM9, TRIP11, TRPA1, TRPC5, TRPC6, TSC22D3, TSHZ1, TSHZ3, TSLP, TSPAN15, TSPEAR, TSPOAP1, TSR1, TTLL8, TTPA,
TTYH1, TTYH2, TUBA4A, TUBA8, TWIST1, TYMP, UAP1L1, UBE2Q2, UBE2QL1, UCN, UCP1, ULBP1, ULBP2, ULBP3, UNC119, UNC5C, UPB1, USH1G, USP3, VASH1, VAX2, VGF, VGLL2, VIPR2, VMO1,
VPS53, VSIG2, VSTM2A, VSTM2B, VSX1, VSX2, VWA3B, VWC2, WBP4, WDR76, WNK4, WNT1, WNT10A, WNT10B, WNT11, WNT16, WNT2, WNT2B, WNT3, WNT3A, WNT5A, WNT5B, WNT6, WNT7A, WNT9B,
WRAP73, WT1, WT1-AS, WTIP, XKR7, YAF2, YES1, YPEL2, ZBTB16, ZBTB4, ZBTB7A, ZCCHC12, ZCCHC18, ZCCHC2, ZDHHC22, ZEB2, ZFAS1, ZFHX4, ZFPM1, ZFPM2, ZIC1, ZIC4, ZMYND15, ZNF250, ZNF467,
ZNF503, ZNF541, ZNF664, ZNF703, ZNF800, ZNF804B, ZSCAN18, ZSWIM5, ZSWIM9
